SKF-83566
Homo sapiens, Enrichr library LINCS L1000 Chem Pert Consensus Sigs

Set type: genes differentially expressed after treatment with a drug or compound
Resource: https://maayanlab.cloud/sigcom-lincs/#/Download

Up-regulated or higher (247):
ACAT1, ACKR3, ACSL1, ACTA1, ACVR1, ADGRG6, ADRA2A, ADRB2, AGT, AHCY, AHNAK2, ALDH1A2, ALDH1A3, ALDH8A1, AMACR, AMIGO2, AQP1, AQP3, ARHGAP6, ASPM, ATP6V1G1, AZGP1, BHMT2, BIN1, C1QTNF3,
CCNA1, CD93, CDC42EP3, CDH16, CENPU, CEP55, CETN2, CKM, COBLL1, COL11A1, COL14A1, CPS1, CSRP2, CTPS1, CTSO, CX3CR1, DACH1, DCN, DDX42, DHRS7, DHTKD1, DKK3, DLD, DNAJA3, DPYS,
DPYSL3, DTL, ECM1, ECM2, EDNRA, EFR3A, EHHADH, EIF5A, ELK3, ENO3, ENPEP, EOGT, ERGIC2, EVC, FAM13B, FBXL12, FERMT1, FERMT2, FGF13, FHL1, FHOD3, FILIP1L, FLRT2, FYCO1, G0S2,
GALNT11, GALNT7, GAREM1, GATA3, GATM, GLUD1, GNG10, GNG11, GOLGA8H, GPR137B, GPX1, GUCY1A1, GULP1, HADH, HAUS7, HBB, HBD, HERC5, HERC6, HMGCS2, HOPX, HS3ST1, HSD11B1, ID4, IFI27,
IFI35, IFI44L, IFI6, IFIT1, IFIT5, IFRD2, IGF1, IGFBP6, INHBA, IRF9, ITGAE, KANK1, KCNE4, KCNJ16, KIF11, KLHL21, KLHL41, KLK3, KRAS, LAMB1, LAMP5, LDB3, LGALS3BP, LHFPL6, LMO2,
LPAR1, LPAR6, LRRC17, LST1, MATN2, MB, MCM6, MEIS2, MFAP3L, MFAP5, MGAT2, MITF, MN1, MRPS35, MSMB, MTR, MX1, MYH2, MYL2, NAT1, NDN, NEFH, NKG7, NOX4, NR2F2,
NSDHL, NT5E, NTRK2, NUP107, NUP85, OGN, OSBPL8, OSR2, PABPC4, PCCA, PCOLCE2, PCP4, PDGFD, PDGFRL, PDLIM5, PDZK1, PEG3, PFKFB3, PGAM1, PKD2, PLAGL1, PLCL1, PLEKHA5, PLN, POGLUT2,
PRKACB, PROM1, PRPF4, PRUNE2, PTGER4, PTK2, PTPRD, QPCT, RAB21, RAD51AP1, RAI2, RAMP1, RCN1, RGS5, RHOBTB3, RNF128, RUFY3, S100P, SACS, SCML1, SEMA5A, SERPINB2, SLC17A3, SLC47A1, SNAI2,
SORBS1, SORBS3, SORD, SPAG16, SPARC, SPOCK1, SPON2, SRC, STAG2, STK10, SYNE1, TACSTD2, TARP, TBC1D9, TBX3, TBXA2R, TCTA, TDRD7, TFPI, TFPI2, THBS4, TLE4, TM9SF3, TNFSF10, TNNT1,
TPBG, TRIM22, TSPAN12, TSPAN13, TSPYL5, TXNDC9, TYROBP, UGT2B28, UTP14A, VCAM1, VCAN, VIM, WASHC4, WNT5A, XAF1, ZBTB20, ZNF264, ZNF267, ZNF304, ZNF586, ZNF587, ZNF91

Down-regulated or lower (247):
F2RL1, PHF10, CA2, KRT16, SCAMP1, RAB4A, COBL, RGCC, ETHE1, AREG, ALOX5AP, DUSP5, GPRC5A, GRB10, TENT5C, ATP1B3, AGR2, SLC5A6, ZNF395, UGT2B17, STX1A, ATP5IF1, FOXG1, INHBB, CXADR,
ARL4A, S100A7, DHCR24, KRT7, SFTPB, JUNB, ATP2B1, GAL, CD27, AQP8, ADORA2B, SCGB1A1, PMP22, CLCA4, UTRN, IL6, SSR1, GABRA5, YME1L1, MZB1, KLF4, GSTM3, CDK6, SNX11, PRSS3,
DRC9, VPS37B, SIK1, SLC26A3, ARHGAP44, SERTAD2, BCAT1, SERPINA3, LTBP2, DDIT4, WEE1, GCNT3, SPAG4, FTH1, GUCA2B, DSP, DHRS11, TRIB2, CYP24A1, SPRR1A, ENO2, AHCYL2, ENC1, RETSAT, SMU1,
ATF3, TPD52, NR4A2, MYB, KRT17, BEX1, AKR1B10, CEACAM7, SQOR, LCK, DMBT1, ABCC3, ELOVL5, GUCA2A, CD55, FCGBP, TM4SF20, HNRNPH1, LMAN1, COL6A1, CXCL2, TREM1, PTX3, EPAS1, IL2RG,
SFTPD, OPHN1, CHI3L2, SPTSSA, OPN3, COL9A3, CXCL8, NES, TSC22D1, CTSE, ASS1, PADI2, KCTD20, COMMD3, POSTN, SMYD2, TCF7L1, EPHB6, SERPINB1, SFTPC, CDK2AP1, PHLDA2, NIT1, MMP12, CDH17,
CHPT1, NAMPT, MUC5B, PRDX2, RARRES1, STAP1, CLTC, PER1, GPA33, TOB1, ABCA5, SERPINB9, CTNND1, ZFP36L2, MLPH, APOBEC3B, TNFRSF17, HLA-DQB1, MS4A12, AP1S2, SLC2A3, MAMLD1, RRAGD, SLPI, STC1,
STUB1, TFRC, EMP1, JOSD1, MUC4, EML4, CPT1A, TMPRSS4, SLC6A14, PGGHG, CD177, PLAC8, NEDD9, ANOS1, TXNIP, GRAMD2B, RHOF, E2F5, LMO3, TGFBR2, RDX, ODC1, TCTN2, VTCN1, JMJD6,
CUTA, NXPE4, BTG3, SI, TMEM45A, SFN, IGFBP1, APOC1, MS4A1, GSTZ1, NR2F6, IER5, EPB41L4B, PTGS2, POU2AF1, SSX1, SPOCK2, ADARB1, SFTPA2, MRPS16, FGG, S100A10, ZG16, HK2, ATP6V0A1,
CP, LTA4H, CHP1, ST6GALNAC2, CCNL1, ANK3, CA7, LTF, AGAP1, PYCARD, WIF1, PFKL, KCNN4, CRABP1, SPINK5, CDK5RAP3, SLC4A4, ATP1A1, TPSB2, PTP4A1, TAGLN2, ABHD4, TMEM164, CD9, PEG10,
LRRC59, GSTA4, SAMM50, NCK1, TPSAB1, FOSL1, ALDOA, DAD1, HSPA8, SPRY1, DUSP2, GNA13, C4BPA, CHI3L1, ADM, KCNJ2, PI3, IKBKE, CA4, SCD, PDCD6IP, PLPP2
